# LJP006 MDAMB231 3H-BMS-387032-0.37

Organism: Homo sapiens
Source: Enrichr library LINCS L1000 Chem Pert
Set type: genes differentially expressed after treatment with a drug or compound
Resource: https://clue.io/

Up-regulated or higher (55):
- ACTA1 (actin alpha 1, skeletal muscle)
- AGTR1 (angiotensin II receptor type 1)
- ALDH2 (aldehyde dehydrogenase 2 family member)
- ARPP19 (cAMP regulated phosphoprotein 19)
- CFD (complement factor D)
- CHEK2 (checkpoint kinase 2)
- CLIC3 (CLIC family member 3)
- COL1A2 (collagen type I alpha 2 chain)
- COL3A1 (collagen type III alpha 1 chain)
- COQ8A (coenzyme Q8A)
- CRYAB (crystallin alpha B)
- CTBP2 (C-terminal binding protein 2)
- CYFIP1 (cytoplasmic FMR1 interacting protein 1)
- DAPK1 (death associated protein kinase 1)
- DDX3Y (DEAD-box helicase 3 Y-linked)
- DLK1 (delta like non-canonical Notch ligand 1)
- E2F2 (E2F transcription factor 2)
- EIF1AY (eukaryotic translation initiation factor 1A Y-linked)
- EIF2S3 (eukaryotic translation initiation factor 2 subunit gamma)
- FOLR1 (folate receptor alpha)
- FXYD2 (FXYD domain containing ion transport regulator 2)
- GPX3 (glutathione peroxidase 3)
- GSAP (gamma-secretase activating protein)
- H4C3 (H4 clustered histone 3)
- HOXC6 (homeobox C6)
- IFITM1 (interferon induced transmembrane protein 1)
- IFITM2 (interferon induced transmembrane protein 2)
- IL15 (interleukin 15)
- IMPA2 (inositol monophosphatase 2)
- KDM5D (lysine demethylase 5D)
- LOXL1 (lysyl oxidase like 1)
- LYN (LYN proto-oncogene, Src family tyrosine kinase)
- LYZ (lysozyme)
- ME1 (malic enzyme 1)
- NEB (nebulin)
- NPR3 (natriuretic peptide receptor 3)
- NTS (neurotensin)
- PAWR (pro-apoptotic WT1 regulator)
- PECR (peroxisomal trans-2-enoyl-CoA reductase)
- PEG3 (paternally expressed 3)
- PKP4 (plakophilin 4)
- RPS4Y1 (ribosomal protein S4 Y-linked 1)
- S100A1 (S100 calcium binding protein A1)
- SEL1L3 (SEL1L family member 3)
- SERPINB1 (serpin family B member 1)
- SLC27A2 (solute carrier family 27 member 2)
- SLC47A1 (solute carrier family 47 member 1)
- SLN (sarcolipin)
- TNNC1 (troponin C1, slow skeletal and cardiac type)
- TNNT1 (troponin T1, slow skeletal type)
- TPD52L1 (TPD52 like 1)
- TPM1 (tropomyosin 1)
- TPM2 (tropomyosin 2)
- TSPAN13 (tetraspanin 13)
- USP7 (ubiquitin specific peptidase 7)

Down-regulated or lower (85):
SNAI2 NR4A2 RHOB TGIF1 HES1 AHR KLF9 JUN SOX9 KDM3A DUSP4 LRIG1 FEZ1 ARL4C IER5 SGK1 FOSL1 CCNE2 CELF2 SESN1 ADM IRS2 JMJD6 ZFP36L2 ARHGEF3
XIST DUSP6 OLFM4 GATA6 RND3 MYC MLLT11 PTPRO ADRB2 GNAS DNAJB1 NFKBIA MAFF PIK3R1 TIPARP LMO3 DUSP2 PLK2 MAFB IER3 HNRNPDL NFIL3 SNAP25 PTGER4 CCNF
CDK5R1 SERTAD2 WLS CXCL13 SMAD3 WEE1 CDKN1B CAMK2N1 TENT5A CDC25A PPP2R5E RPP38 TFRC TNFAIP3 NRN1 S100A9 SORL1 DYRK2 GATA3 SLC20A1 ZFP36L1 SAP30 GADD45B DUSP10 ZBTB16
PFKFB3 PLXNA1 DDIT4 EGR3 BMP2 CITED2 CEBPB GEM CEACAM6 S100A8
